# CPC007 VCAP 6H-ncgc00188740-01-10.0

Organism: Homo sapiens
Source: Enrichr library LINCS L1000 Chem Pert
Set type: genes differentially expressed after treatment with a drug or compound
Resource: https://clue.io/

Up-regulated or higher (38):
- BRD3OS (BRD3 opposite strand)
- C2CD5 (C2 calcium dependent domain containing 5)
- CCND1 (cyclin D1)
- CDHR1 (cadherin related family member 1)
- DICER1 (dicer 1, ribonuclease III)
- DLEC1 (DLEC1 cilia and flagella associated protein)
- ERLIN1 (ER lipid raft associated 1)
- GCAT (glycine C-acetyltransferase)
- GRID2 (glutamate ionotropic receptor delta type subunit 2)
- HNRNPA3 (heterogeneous nuclear ribonucleoprotein A3)
- HSP90B1 (heat shock protein 90 beta family member 1)
- HSPG2 (heparan sulfate proteoglycan 2)
- IL12A (interleukin 12A)
- ITGA2B (integrin subunit alpha 2b)
- NEMP1 (nuclear envelope integral membrane protein 1)
- NPBWR2 (neuropeptides B and W receptor 2)
- NPHS1 (NPHS1 adhesion molecule, nephrin)
- NRIP3 (nuclear receptor interacting protein 3)
- PGAM1 (phosphoglycerate mutase 1)
- PHACTR1 (phosphatase and actin regulator 1)
- PHGDH (phosphoglycerate dehydrogenase)
- POLR1HASP (POLR1H antisense, pseudogene)
- PSG3 (pregnancy specific beta-1-glycoprotein 3)
- PTK2B (protein tyrosine kinase 2 beta)
- PWP1 (PWP1 homolog, endonuclein)
- SERPINA6 (serpin family A member 6)
- TCF3 (transcription factor 3)
- ZNF10 (zinc finger protein 10)
- ZNF586 (zinc finger protein 586)
- ZNF839 (zinc finger protein 839)
- ZNF84 (zinc finger protein 84)
- ZNF93 (zinc finger protein 93)
- ZNHIT1 (zinc finger HIT-type containing 1)
- ZNRF4 (zinc and ring finger 4)
- ZP2 (zona pellucida glycoprotein 2)
- ZRSR2 (zinc finger CCCH-type, RNA binding motif and serine/arginine rich 2)
- ZYX (zyxin)
- ZZEF1 (zinc finger ZZ-type and EF-hand domain containing 1)

Down-regulated or lower (9):
CREBBP, GTF2E2, CENPS, CD81, EP300, ANKRD12, LINC00588, CLN3, CETN1
